LJP008 HA1E 24H-UNC669-10
Homo sapiens, Enrichr library LINCS L1000 Chem Pert

Set type: genes differentially expressed after treatment with a drug or compound
Resource: https://clue.io/

Up-regulated or higher (31):
- ASS1 (argininosuccinate synthase 1)
- BIK (BCL2 interacting killer)
- CA12 (carbonic anhydrase 12)
- CD24 (CD24 molecule)
- CHI3L1 (chitinase 3 like 1)
- CTSB (cathepsin B)
- CXCR4 (C-X-C motif chemokine receptor 4)
- CYP1B1 (cytochrome P450 family 1 subfamily B member 1)
- DDX17 (DEAD-box helicase 17)
- DDX3Y (DEAD-box helicase 3 Y-linked)
- DSP (desmoplakin)
- EIF1AY (eukaryotic translation initiation factor 1A Y-linked)
- ELF3 (E74 like ETS transcription factor 3)
- EMP1 (epithelial membrane protein 1)
- HPGD (15-hydroxyprostaglandin dehydrogenase)
- IVNS1ABP (influenza virus NS1A binding protein)
- KIF5C (kinesin family member 5C)
- MLPH (melanophilin)
- NCAM1 (neural cell adhesion molecule 1)
- NELL2 (neural EGFL like 2)
- NID2 (nidogen 2)
- PRSS21 (serine protease 21)
- REEP1 (receptor accessory protein 1)
- RPS4Y1 (ribosomal protein S4 Y-linked 1)
- SIRT3 (sirtuin 3)
- SLC7A11 (solute carrier family 7 member 11)
- SLPI (secretory leukocyte peptidase inhibitor)
- SORD (sorbitol dehydrogenase)
- WNT5A (Wnt family member 5A)
- WT1 (WT1 transcription factor)
- ZNF91 (zinc finger protein 91)

Down-regulated or lower (28):
- ADGRG1 (adhesion G protein-coupled receptor G1)
- BMP2 (bone morphogenetic protein 2)
- CD320 (CD320 molecule)
- CST3 (cystatin C)
- CXCL14 (C-X-C motif chemokine ligand 14)
- DPYSL2 (dihydropyrimidinase like 2)
- FASN (fatty acid synthase)
- FZD6 (frizzled class receptor 6)
- GLIPR1 (GLI pathogenesis related 1)
- HMGCS1 (3-hydroxy-3-methylglutaryl-CoA synthase 1)
- JMJD6 (jumonji domain containing 6, arginine demethylase and lysine hydroxylase)
- ME2 (malic enzyme 2)
- MS4A6A (membrane spanning 4-domains A6A)
- MTERF3 (mitochondrial transcription termination factor 3)
- PLSCR3 (phospholipid scramblase 3)
- PROM1 (prominin 1)
- RFNG (RFNG O-fucosylpeptide 3-beta-N-acetylglucosaminyltransferase)
- RGS5 (regulator of G protein signaling 5)
- SAMD4A (sterile alpha motif domain containing 4A)
- SLC35F2 (solute carrier family 35 member F2)
- SLC6A8 (solute carrier family 6 member 8)
- SNX7 (sorting nexin 7)
- SRPX (sushi repeat containing protein X-linked)
- TMSB15B (thymosin beta 15B)
- VCAN (versican)
- XIST (X inactive specific transcript)
- ZBTB18 (zinc finger and BTB domain containing 18)
- ZFP36L2 (ZFP36 like 2 zinc finger CCCH-type)
